Organism: Homo sapiens
Source: Harmonizome dataset LINCS L1000 CMAP CRISPR Knockout Consensus Signatures
Set type: gene perturbation
Association: gene-gene associations by differential expression of gene A following perturbation of gene B
Measurement: gene expression by L1000 assay

Increased expression (250):
WASHC4 GAS1 GATM CXCL12 S100A7 SELENOP CSTA FCGBP C7 NR2F1 TMEM45A TGFBR3 LY6D TUBB2A MARCKS CHGB OLFM1 SRPX MEN1 LGR4 ANK2 BHLHE41 CCNB1 TFRC SLC24A3
PBX1 SPINK5 SPRR1B IGFBP5 HMGCS1 MATN2 DCN FABP7 PDE4B PEG3 CALML5 RRM2 PALLD LIMA1 INSM1 DEFB1 DNAJC12 WT1 HNMT KLK8 MEIS1 KRT19 UBE2N MSMO1 HS2ST1
COL3A1 SFRP4 ARHGAP32 KRT1 PJA2 CLDN10 KLK7 PRKDC GUCY2C PSD3 SPARCL1 MREG RAB25 FERMT1 SCNN1A PDGFRA SSPN NFASC SPINK1 CALD1 XPO7 SQLE PMP22 KCTD12 SERPINB5
PAPSS2 EPB41L4B VCAM1 SORL1 PDCD4 LYZ TCF21 RARRES1 OLFM4 SFRP1 COL14A1 RASSF2 FGFR1 CST6 OAT ADAM28 ACTA2 COL10A1 NUSAP1 CFD HLTF PDGFRL GPM6B RARRES2 ASCL1
TIMP3 RET DOK5 LUM DHRS2 ZFPM2 S100A2 SRSF6 KLK6 SLC5A6 ME2 TOX3 SNCAIP CRISP3 FBXO21 PTPRZ1 CHD7 IDI1 PLSCR4 ATRX THBS1 PDLIM3 LTBP1 BMPR1A FRS2
HOXC6 SPOCK2 PPP1CC ST6GALNAC5 NFYB CCNA2 SLURP1 SPARC SH3YL1 UBR5 NFIB NR2F2 ROBO1 C1R HEPH PLN PER3 KRT2 HADHA UNG KRT6A BICC1 FOXC1 SPRR2B LOXL1
KDELR3 B4GALT4 ID4 TLCD3A PI3 PLAGL1 TACC1 HOXA5 DMXL2 SLC16A1 ALOX5AP GAL SPRR1A WFDC1 ASAP1 RELB NEBL PLAT TYRP1 FBLN1 ZNF185 COL4A5 MEIS2 HOPX CCNE2
CAND1 LCP1 ASPN LYPD3 RUBCNL RBM38 SGCE ADAMTS5 STON1 CLDN8 PPP3CA RLIG1 CSE1L TRIM14 CDKN1B IMPACT NSDHL TTC3 AHNAK2 PIGB SLC39A8 PBX3 PTK6 COG5 HPGD
FXYD3 RAB4A MFAP4 XK DNAJC6 SLC30A5 DLD MMP12 BBOX1 NAP1L3 TMEM255A PDLIM5 ALDH5A1 KIF1B PMP2 MAD2L1 USP46 S100A14 LTB TMPRSS4 COL16A1 SGPP1 PERP BUB3 NBL1
PRUNE2 PRSS3 CELSR1 TNC ADAMDEC1 CLCA4 CSDE1 KRT13 SET MXRA5 TACSTD2 COL9A3 PLAU TFDP1 DZIP1 DPYSL3 GNAI3 SERPINB4 TNFAIP3 POU4F1 FXYD6 SERPINB3 THBS2 HMMR KIF11

Decreased expression (250):
PTGS2, CHP1, MET, WIF1, HSPA1A, MEF2C, TGFB1, AKR1C3, AKR1C1, PLK2, ABHD4, IFI6, WARS1, ALDH1A1, DDR2, NRGN, IFITM1, WFDC2, PXDC1, DYNLL1, KRT18, MBOAT7, AKR1C2, TPBG, RHOB,
IFITM2, EXT1, ADM, JUP, STC2, MYOF, EPHX1, TFPI2, CNPY3, S100A12, MYL6B, GADD45A, GIMAP6, NFAT5, G6PD, CDKN1A, FTH1, S100A11, SERPINA1, NEU1, ACSL1, TPD52L1, CASP10, IFI30, FPR1,
NUPR1, FIS1, SLC4A2, RETREG1, PRAME, ADGRF5, HMOX1, GPX3, TAC1, ERGIC3, RNF167, TNFRSF10B, FXR1, GADD45B, ECM1, RIT1, H2BC12, CEBPB, IER5, S100A10, C4BPA, BAG3, EPS8, TRIP6, PGF,
SCGB1A1, TGIF1, FXYD5, MECOM, GAPDH, PRKCSH, LSM5, VGLL4, PGGHG, UBE2L6, CDK5RAP3, GRIA2, CST3, MYH10, TIMP1, HSPA6, ANXA4, SLC7A5, MVP, CCDC92, PPP1R15A, TMEM140, PKP4, TNNT1, KLHL24,
PBXIP1, SHC1, SORBS2, DRAP1, BST2, DLX5, IGFBP6, P4HTM, TIMM22, CALCOCO2, RCBTB2, TNFRSF12A, LPAR6, CHAC1, SELL, FKBP11, EGFL7, TPST2, GIMAP4, RBM42, ITGA3, PSMF1, ABHD2, UPP1, LILRA2,
CDIPT, LRP4, IFIT3, PLXND1, NKX2-1, HSPB1, ELOVL5, ZBTB38, MINK1, FLT1, BSG, GDF15, MDK, SQSTM1, RGS4, TNIP1, PLD3, HSPB8, MLPH, LY96, ISG15, RGS3, ARF3, ALCAM, HEXB,
MYO1B, NPC2, PLAAT3, IGF2R, PKM, EFNA1, PNKP, BRD4, FZD2, MLLT3, IL13RA2, CAPNS1, POLG2, MT1E, POLR1D, ITPR3, PAK1, CCDC86, LEF1, GABARAPL1, CDH2, GRN, COA3, GOLIM4, BCL2L1,
JCHAIN, LGALS3BP, ITGA4, GSTP1, BASP1, LMO2, PPIB, PLEKHM1, IFIT1, YWHAE, BMP2, MYC, NFE2, NUTF2, AK5, SLC3A2, NECAB3, CTSL, MGRN1, TSPAN14, DDIT4, SLC12A7, FOLR1, TNNC1, ATP6V1F,
CD55, VEGFC, ADGRE2, BRD2, CDH5, LGALS8, SH3BP4, RBPMS, LMNA, SPR, MEA1, CFI, IARS2, EFNB2, FOSB, CRYM, EIF3G, VEGFA, GADD45G, LMO3, GAB2, IL6, GLUL, TGFBI, DDIT3,
STUB1, HSPH1, ARPP21, SOX17, IPCEF1, RB1, IGHMBP2, ENC1, PCGF1, SEC14L1, LDLRAD4, GPI, SP100, CDC42EP3, ERAP2, FXR2, TMBIM1, TMEM259, CIAO2B, LY6E, SMAD7, TECR, TSC22D3, FN1, SLIT2

Gene list: TRPV2
transient receptor potential cation channel, subfamily V, member 2. This gene encodes an ion channel that is activated by high temperatures above 52 degrees Celsius. The protein may be involved in transduction of high-temperature heat responses in sensory ganglia. It is thought that in other tissues the channel may be activated by stimuli other than heat. [provided by RefSeq, Jul 2008] (NCBI Entrez Gene Database, 51393)
Link: https://ncbi.nlm.nih.gov/gene/51393
